Gene set: Ritonavir
Species: Homo sapiens
Database: Enrichr library LINCS L1000 Chem Pert Consensus Sigs
Set type: genes differentially expressed after treatment with a drug or compound
Resource: https://maayanlab.cloud/sigcom-lincs/#/Download

Up-regulated or higher (244):
ABHD3, ACKR1, ACSL1, ACSL3, ADGRL2, ADI1, AGR2, AGT, AKR1B10, AKR1C1, AKR1C2, AKR1C3, ALDH18A1, ALDH1A1, ALDH2, ALOX5AP, ANP32E, AQP1, AQP4, AREG, ARHGAP26, ARHGAP32, ARHGEF6, ARPC5L, ASCL1,
ASNSD1, BAD, BAG2, BATF3, BCAT1, BSPRY, C3, CA12, CAPZA2, CCL18, CCND1, CD163, CD52, CD53, CD74, CEACAM6, CEBPG, CES1, CFI, CH25H, CHEK1, CHI3L2, CHPT1, CHRDL1, CHST2,
CLDN10, CNN1, COG5, COL15A1, COX6B1, CPD, CREB1, CTSE, CX3CL1, CXCL1, CXCL2, CXCL3, CXCL5, CXCL6, CXCL8, CYP1B1, DES, DHCR7, DLD, DLST, DMBT1, DNAJB6, DUOX2, E2F2, EDEM3,
EEIG1, EFNB2, EHF, EIF5, ENDOG, F13A1, FABP7, FCGBP, FCHSD2, FRY, FXYD3, G0S2, GALNT12, GALNT7, GCNT1, GLUL, GMDS, GMFG, GNA15, GNAS, GPX2, GRIA2, GRK5, GSTP1, HAT1,
HERPUD1, HEY1, HS3ST1, HS3ST2, ID1, ID3, IDH1, IDH2, IDH3A, IFRD2, IL1RN, IMPA2, ING2, INSIG1, IRAK3, ITGA6, ITGAE, KCNJ15, KLF10, KPNA4, KRCC1, KRT14, KRT5, KRT7, LAPTM5,
LGALS4, LMO3, LMO4, LPL, LRRC59, LTF, LYZ, MAPK6, MCL1, MECOM, MED13L, MED24, MEX3D, MFAP5, MGLL, MGP, MMP1, MMP7, MOB4, MPZL2, MRPS30, MRTFB, MS4A4A, MSMB, MSMO1,
MUC5AC, MUC5B, MYB, NAMPT, NDUFA5, NDUFA8, NOTCH1, NRCAM, NSMF, NUDT21, NUSAP1, OLA1, OLFM4, PAK1, PCLAF, PCNA, PCP4, PDE4B, PGC, PGM1, PHYH, PI3, PLA2G2A, PLAUR, PLTP,
PODXL, POLE3, PRMT1, PSIP1, PSMD3, PTBP3, PTGIS, R3HDM4, RAD23B, RASA4, RBP4, RFK, RGCC, RNF128, RPS6KA3, RRM1, RUBCNL, RUNX1, S100P, SCARB1, SCD, SCGB1A1, SCRG1, SCYL2, SEC16A,
SEL1L3, SERPINA3, SERPINB5, SH3TC1, SH3YL1, SIAH2, SIK1, SLC6A14, SLC7A11, SMC2, SMCO4, SORD, SOX9, SPINT2, SPP1, SPTLC1, ST14, STEAP1, SULF1, SYNCRIP, TCIM, TCN1, TESC, TF, TFF1,
TGFBR2, TM9SF3, TNS1, TOP2B, TRAPPC3, TSEN34, TSPAN13, UBE2E1, UBE2S, UQCRC2, VSIG4, VWF, WDR82, XPOT, XYLT1, ZDHHC6, ZFP36L2, ZMYND11, ZNF423

Down-regulated or lower (240):
RFNG, DCLK1, LDOC1, CD9, MYBL1, GRB14, MFSD12, MATN2, ABCA8, GSE1, MINPP1, IRF9, IGSF3, DUSP5, ITFG1, PAPSS2, REEP1, ZBTB20, MT1H, TMSB15A, SCGB1D2, ATP8B1, TIMP2, GREM1, HAUS2,
ZNF160, NSUN5, SCGB2A1, PUF60, HOXB7, ANKRD11, SLC3A1, HOXC4, PNN, CNPY3, NVL, NFKB2, WDR26, IFIT1, TFPI2, BMP4, CTBP2, PDLIM3, FBXW12, TPSAB1, IFI6, PILRB, APOE, RPS4Y1, TCEAL4,
VEGFA, EIF3G, SERPINI1, CST1, WDR6, ACADVL, GTPBP2, IPO13, SCPEP1, PDE1A, RGS4, CST7, HOMER2, SQSTM1, CCNL1, MAP2K7, HTRA1, THAP10, ZNF83, PXDN, AP1M2, CHIC2, GZMK, ZFPM2, MYOF,
CLEC11A, PLXNB2, MMP11, HMG20B, BST2, NUAK1, SLC38A1, TIMP1, DEGS1, GPNMB, PPOX, FNBP1L, ANKS1A, MT2A, ENPP1, RBM6, PKP2, IL7R, IFI27, MEA1, WDR59, TBC1D8, HCFC1R1, PRR11, NELL2,
SDC1, CILP, DAAM1, WFS1, SLC75A1, CPS1, ZNF544, NKG7, CXCL11, RPL10, SPON2, STUB1, CRABP2, ITPR3, OGDHL, TRIM2, NID2, CLGN, NPIPB3, CSGALNACT1, CARMIL1, EMP2, CTSL, CYP39A1, PLCB3,
JUP, C2CD5, PRTN3, NEFH, SYT1, THBS1, CPE, LBH, MRPS10, SUV39H1, RGL2, ARNT2, PPT2, ZSCAN9, FGL2, PLAAT3, CELSR1, CLDN3, GTPBP8, NDRG1, BPHL, PMEL, NSG1, PON3, AMIGO2,
ESR1, YIPF3, COL4A5, LAMP1, CDC20, GZMA, FST, BICRAL, GDF15, PLAAT4, SEZ6L2, ALPK1, APMAP, TRIB2, COL4A3, PTCH1, ITPRID2, GNAI1, CCN1, EIF1AY, ATP6V0D1, MAGEA3, RHOBTB3, CCL5, PPFIBP1,
TLR4, PRAME, RTN1, SUPV3L1, KDM5D, CROT, MAT2A, CST6, EZR, ARHGAP29, MICAL3, LY6E, BCAM, LGR4, CXCL14, GMPR, C7, GFRA1, HSPA2, PEX11A, GUSB, KRT81, AKAP9, LGALS3BP, OBSL1,
AMOTL2, NETO2, ELOVL4, NAV2, PAN2, APOD, FUT1, HOXC10, TFAP2C, TMEM45A, L1CAM, HSPB8, SPOCK1, CXCL9, PRKCSH, CUTA, HOXC6, PRKCQ, BTG1, CD8A, CITED2, LMAN2, NUPR1, COBLL1, SULT1A1,
LAMA5, ZNF721, ZMYND8, REC8, SCGB2A2, BEX1, TMEM176B, CDH11, SNX13, CCN3, PXN, PLA1A, AEBP1, ADGRG2, P3H2
